Gene set: CPD001 PC3 24H-fenbendazole-10.0
Species: Homo sapiens
Database: Enrichr library LINCS L1000 Chem Pert
Set type: genes differentially expressed after treatment with a drug or compound
Resource: https://clue.io/

Up-regulated or higher (59):
- ACSL5 (acyl-CoA synthetase long chain family member 5)
- ACTL8 (actin like 8)
- ADAT1 (adenosine deaminase tRNA specific 1)
- ANXA11 (annexin A11)
- APOC4 (apolipoprotein C4)
- APOD (apolipoprotein D)
- ARID1A (AT-rich interaction domain 1A)
- ASGR2 (asialoglycoprotein receptor 2)
- ASH1L (ASH1 like histone lysine methyltransferase)
- ATF7IP (activating transcription factor 7 interacting protein)
- ATP4B (ATPase H+/K+ transporting subunit beta)
- BCAS3 (BCAS3 microtubule associated cell migration factor)
- BLOC1S1 (biogenesis of lysosomal organelles complex 1 subunit 1)
- BRCA2 (BRCA2 DNA repair associated)
- BRD4 (bromodomain containing 4)
- CACNA1I (calcium voltage-gated channel subunit alpha1 I)
- CASP1 (caspase 1)
- CDH2 (cadherin 2)
- CENPQ (centromere protein Q)
- CLDN7 (claudin 7)
- COL5A3 (collagen type V alpha 3 chain)
- CREB1 (cAMP responsive element binding protein 1)
- CREM (cAMP responsive element modulator)
- CROCC (ciliary rootlet coiled-coil, rootletin)
- CTTN (cortactin)
- CXCL9 (C-X-C motif chemokine ligand 9)
- CYP2R1 (cytochrome P450 family 2 subfamily R member 1)
- DLG3 (discs large MAGUK scaffold protein 3)
- DPM2 (dolichyl-phosphate mannosyltransferase subunit 2, regulatory)
- DRAM1 (DNA damage regulated autophagy modulator 1)
- DUX1 (double homeobox 1)
- EHD1 (EH domain containing 1)
- EMC7 (ER membrane protein complex subunit 7)
- FANCC (FA complementation group C)
- GCAT (glycine C-acetyltransferase)
- GNAQ (G protein subunit alpha q)
- GNL3L (G protein nucleolar 3 like)
- GULP1 (GULP PTB domain containing engulfment adaptor 1)
- HCG4 (HLA complex group 4)
- HERC6 (HECT and RLD domain containing E3 ubiquitin protein ligase family member 6)
- HES1 (hes family bHLH transcription factor 1)
- HESX1 (HESX homeobox 1)
- HOMER2 (homer scaffold protein 2)
- IMPG1 (interphotoreceptor matrix proteoglycan 1)
- IVD (isovaleryl-CoA dehydrogenase)
- JADE2 (jade family PHD finger 2)
- KLHL21 (kelch like family member 21)
- L1CAM (L1 cell adhesion molecule)
- LMO4 (LIM domain only 4)
- MARCKS (myristoylated alanine rich protein kinase C substrate)
- OXCT1 (3-oxoacid CoA-transferase 1)
- PHKB (phosphorylase kinase regulatory subunit beta)
- PKD1L1-AS1 (PKD1L1 antisense RNA 1)
- RAB27A (RAB27A, member RAS oncogene family)
- RPN1 (ribophorin I)
- SGF29 (SAGA complex associated factor 29)
- TFDP1 (transcription factor Dp-1)
- VPS26C (VPS26 endosomal protein sorting factor C)
- YJU2 (YJU2 splicing factor homolog)

Down-regulated or lower (57):
ABCC3, ADGRE3, AFF1, ALDH7A1, ANKRD12, APMAP, APOBEC3G, ASS1, BIRC5, CAB39, CASKIN2, CCL5, CD81, CDC14B, CDKN1A, CLN3, COPE, COPS8, CREB3L1, DPF2, DUSP6, ECPAS, EPRS1, FBXO24, FN1,
GPR22, HNRNPF, HSPG2, HUS1, IDH3G, IKBKE, IL12A, JMJD7, KBTBD2, KIAA0319L, LINC00115, LSR, MICOS10P1, NOC2L, NTRK2, PCMT1, PHKA1, PLCE1, PLEKHH3, PMVK, PRP4K, RAP2A, RPAP1, TANK, TCF12,
TG, TRAM2, ZNF783, ZNHIT2, ZSWIM1, ZWINT, ZXDB
